Set: Genes Up-Regulated In Neuro2a Htt25Q-ni Vs Htt72Q-ni Vs Htt72Q-i: Transcriptional Signature 2 PMID28743452
Species: Homo sapiens
Database: Enrichr library HDSigDB Human 2021
Study: PMID:28743452
Set type: gene signatures collected for Huntington's disease research
Resource: https://www.hdinhd.org/

Genes (392):
LIMS1, BAG3, MED31, ONECUT1, HSP90AB1, RPS10, POT1, RBBP7, CDK9, CALM2, EEF1G, PBLD, RPS7, TNFRSF10D, ERH, SF3A1, ENO1, VHL, SNAP29, HNRNPA2B1, STK38L, SIRT7, USE1, COPS5, RPLP0P6,
AMDHD2, TXN2, EIF3F, ATP5F1B, PPM1A, PTPRF, NCF1, RAB5A, CUL1, PPP2CA, COL7A1, MADD, LIG4, TRMT1, EIF3C, PI4K2A, PAWR, SMAD2, TCF25, TERF1, NRIP2, RPL24, PTPRN2, EWSR1, MYL12B,
SGTA, PPP1CA, ATF2, MAPK1, GADD45A, TNFRSF10A, EEF1A1, PPFIA3, EIF1B, PRMT1, XPO7, DDX17, RHOT2, NAGK, XRCC6, UBC, HSPB8, SUMO2, MYH9, SNRNP200, PAK1, LONRF3, ZWINT, RFTN1, YWHAE,
MAPK10, CWC27, TNFRSF10C, HNF4A, PAFAH1B1, SIRT1, PFDN1, SYT11, RPS13, GSK3B, CHUK, IKBKG, PDLIM7, BIRC3, SEC61A2, ABCC1, PTK2, PIDD1, CUL2, PTPRD, ABCC5, MAPK14, ATXN1, GJA1, CREBBP,
RPS3, CCT7, CDR2L, FBXW9, FASN, MYL6, EEF1A1P5, MAP3K3, RPS28, ATP8B2, PDIA3, EIF3D, DHCR7, SPTBN4, HDAC1, ELAVL1, SF3A2, PAN2, SIRT3, UBL4A, CBX8, SPTBN1, NIN, TPM1, STX4,
RPL9, TGFB1I1, WDR1, DISC1, FN1, CASP7, CCNG2, HSPA8, NCF1B, B2M, CSNK2B, MLH1, LSM1, PFKP, SF3B3, PSMD1, ASNS, NEDD4L, VCAM1, SYT4, PPP2R5B, EGFR, SAT1, COPE, DYNC1I2,
CBX4, HDAC4, BCAT1, VCL, E2F1, ILK, PSMC4, EGR1, YWHAQ, CSRNP1, PRKCI, PFN2, CTNNB1, STAT1, TRAF6, COPG1, TBP, DCTN2, HSPA5, CDC42, IFRD1, CALM3, TNFAIP3, CNN2, CHD3,
ARRB2, EIF3CL, AR, CPE, PTPRS, SYVN1, ARF1, PAM, SBF1, RABGGTA, MSMO1, SLC12A4, MAP1LC3A, TXN, C1QBP, PDPK2P, PTPRN, NMRK1, ARRB1, SMURF1, CFTR, VKORC1, ALDH18A1, NCF1C, MOB1A,
ITGA4, BRSK2, RABGAP1L, RPS9, NOA1, LEO1, PSMC5, PLAUR, SERBP1, ESD, RELA, NR3C1, PSMA6, PHC1, FCHSD2, RYK, ZFAND5, UBD, TSG101, RRAGA, ATP6V1B1, SRRM1, MMS19, ACBD4, HSP90AA1,
SP3, CLTC, RHOU, SS18L2, SH3BP4, PSPH, THYN1, HDAC5, BSCL2, TP53, PHC2, CUL3, PSAP, ARIH2, PDPK1, RABGAP1, HDAC2, NCK1, CANX, KCTD6, HSP90AA4P, PTK2B, LAMC2, AKAP8L, EHD1,
CHKA, RPS6KL1, SPRED3, GNPNAT1, IL1A, NES, PSMD2, TNFRSF10B, SRRM2, YBX1, EZH2, EIF6, IGF2BP1, HSPB1, IARS1, DYNC1LI1, HAX1, GTF2F1, NFIL3, TMED10, LMAN1, CAPN2, LMBRD1, HSP90AB3P, ANXA3,
ADGRA2, RANBP9, PNPLA8, DYNC1LI2, PRKAA1, APP, DDA1, NARS1, CRK, ILF3, VAMP4, RPS15A, DUSP16, NFU1, ITPK1, HSD3B7, PXN, RPL7, PDCD10, SERPINF1, RIN1, TPM4, CUL5, PRKDC, NOAZFP,
TCEA1, PYM1, PROM1, UGP2, HNRNPF, PUS1, IL7R, RBX1, YWHAZ, EIF4A2, PSMB5, YWHAB, YY1, PPP1CC, NEK2, CDK2, GOPC, IKBKE, KAT5, SMIM3, RPS23, KARS1, CDC73, ACTB, SHMT2,
PRKACA, DENND5A, CREB1, VCP, TSC2, YWHAH, TXNDC17, COPB1, DUSP3, ESR1, RPLP0, PRKN, PRKCZ, RAD23A, TNFRSF1A, RPL4, MAPK4, UBB, CLCN3, RHOA, UBE2I, GPS1, LMNB1, UFSP2, EIF3K,
RPL27A, CITED2, TRIO, SNW1, PANX1, ISG15, ITSN2, TXNRD1, RPS29, EPB41L3, NFKB2, UBQLN4, RPSA, MYL12A, RPA1, EIF3E, XRCC5, CDC5L, MVD, FLNA, MOB4, ARHGDIG, GAP43, ICAM1, ECT2,
TPM2, NAPB, DYNLRB1, SLC7A3, PSMA7, VBP1, GRB2, VTI1B, PAPOLA, PAXIP1, IPO5, CYP4B1, SP1, OLA1, RPSA2, HIF1A, CFL2
